Gene list: LRRC8A
Species: Homo sapiens
Database: Harmonizome dataset LINCS L1000 CMAP CRISPR Knockout Consensus Signatures
Description: leucine rich repeat containing 8 family, member A. This gene encodes a protein belonging to the leucine-rich repeat family of proteins, which are involved in diverse biological processes, including cell adhesion, cellular trafficking, and hormone-receptor interactions. This family member is a putative four-pass transmembrane protein that plays a role in B cell development. Defects in this gene cause autosomal dominant non-Bruton type agammaglobulinemia, an immunodeficiency disease resulting from defects in B cell maturation. Multiple alternatively spliced transcript variants, which encode the same protein, have been identified for this gene. [provided by RefSeq, Jul 2008] (NCBI Entrez Gene Database, 56262)
Link: https://ncbi.nlm.nih.gov/gene/56262
Set type: gene perturbation
Association: gene-gene associations by differential expression of gene A following perturbation of gene B
Measurement: gene expression by L1000 assay

Increased expression (249):
RPS4Y1, RPA3, NUSAP1, TMEM158, JCHAIN, AKR7A2, SLC6A8, LOXL1, DCXR, AKR7A3, DYNLT1, BAD, DCK, ARNT2, VCAM1, SLC37A4, RBM3, FGFR3, IMPA2, MAD2L1, HMGB2, COMP, OLFM4, ALDH7A1, INSIG1,
ALDOA, CRLF1, THAP12, NIPSNAP2, FOXG1, TMEM14B, NRGN, TMT1A, SKIC8, TMEM165, RPS5, TSPAN4, ATF1, SUB1, CLEC10A, OGFOD3, KDM5D, S100A2, ENC1, GNAS, NDUFB6, TPSAB1, MOXD1, RAB20, NUDT1,
CXCL9, NMU, RCN2, VTCN1, SEC23A, TXNDC9, PMP22, GNA11, COMMD8, MRPL12, SPTSSA, ASPN, PRELID3B, LGALS2, SLIT2, CHMP6, RACGAP1, EIF1AY, RANBP1, AKAP7, ITGAE, SNRPG, ITGBL1, PPP1R3C, CAPZA2,
PFKL, CHKB, SERPINF1, MIOS, TOX3, WTAP, COL10A1, UBE2E3, CD52, TBCD, HNMT, NEK2, TACC3, LDOC1, ZBTB18, PDGFC, CRIP2, RMI1, RAB25, TMEM106C, EFHC2, ELOVL6, FRZB, TMPO, ITGB3BP,
PRDX2, GNG10, ADSL, EPCAM, PHTF2, TMEM126B, PRDX4, RBX1, RAMP1, COPS4, SDC2, CD209, BIRC5, CDK1, ADAMDEC1, MCUB, TMSB15A, OSBPL8, PPP1CB, PRRX1, PCLAF, PRPF4, POLE2, SSX2IP, PCP4,
DUT, SDC4, POLR2L, FUCA1, COXFA4, HADHA, LYZ, DACH1, ANPEP, MAT2B, THAP7, CLEC7A, ATP5MG, DGKZ, INPP5A, TRAPPC2L, CKS2, ZNF468, ZMIZ1, EXOSC4, MED28, SLC3A1, MACROD1, FBLN1, CBX3,
PPA2, DPM3, TMA16, SELENOF, PSMA2, NUP54, PDE2A, ECT2, TP53, STK39, CCNE2, ACTL6A, GFUS, CCNA2, OIP5, PSMB3, MCM6, PMF1, GPS1, FASN, UGT2B17, CRYL1, RAPSN, PTTG1, DNAJA3,
DBF4, ATP2B1, MPZL2, SMC4, PRSS8, AKT1, ZDHHC4, UBE2N, ADAM9, SPINT2, PAFAH1B3, NSL1, GTF2A2, PPP1R2, FAM162A, GARS1, TMEM70, P4HB, SOCS1, SLBP, PLPP3, WASHC4, ID1, PRKD3, ELN,
SIVA1, LIMD2, NDUFA5, TSPAN6, COQ2, HPN, FARP1, FOXM1, FASTKD3, SRP9, SPINK1, NPM3, ERG, CCL13, CPB1, CCNI, LGR4, DNAAF2, RAB38, APOBEC3G, AP2M1, GALNT3, GLS, CDS1, YEATS4,
POLR3K, MTCH2, MMP9, DHCR7, LRBA, GRK2, FBXO5, PRPS2, THOC6, ENO1, LRRC40, UAP1, GOLM1, CENPM, DLG3, ODC1, ZCCHC10, CHI3L1, PHACTR2, GSTT1, KDELR2, POLB, PLEKHF2, RPL10A

Decreased expression (249):
IFI27, HSPA1A, XIC, CXCL8, CHAC1, ASS1, KLK10, AHNAK2, MX1, NEFH, ANXA1, ATF3, TUBB2B, ABLIM1, CXCL1, CXCL5, MATN2, TPBG, SERPINB2, DDX11, KLK11, CDKN1A, TNFAIP3, SNAP25, CRYAB,
HMOX1, LMCD1, PSAT1, PLP1, ATP6V1D, ZMAT3, LGALS3BP, TUBB2A, NEBL, KLK6, TCN1, ABCA8, MVP, OLFML2A, CST1, MYOF, RGCC, IFI6, NPIPB3, HSPB8, ABCG2, TGFBR3, RAB11FIP1, SYT1, PPP1R15A,
GPRC5A, MAL, S100P, DKK1, ERAP2, AKAP12, TRIM22, TNFRSF10B, RHOBTB3, GABARAPL1, EDNRB, BAX, JPT2, RCAN1, TSPAN8, ADGRG2, PTHLH, DNAJC6, OXTR, FLRT3, CX3CR1, PCDH9, DNAJB1, CALB1, PRUNE2,
VCL, SLPI, NEFM, RET, MKNK2, SOX10, POPDC3, LCN2, SLC7A11, ALCAM, FN1, BRCA1, NID2, HSPA12A, CAV1, IER5, CHGB, CAV2, BMP4, GPM6B, ISG15, PNMA2, COBL, RELB, DHRS2,
CEMIP, SCG5, H2BC5, BAMBI, ZFP36, SLC18A1, ATF4, HSP90AA1, APOD, LAMP3, GOLGA8H, BEX1, SLC2A10, RND3, MYRF, NRCAM, IRS2, GNAI1, HTATIP2, TIPARP, NMNAT2, AZGP1, AKR1C2, TARBP1, S100A11,
SPRY2, SEZ6L2, IFI44L, SPRED2, EEF1A2, RTCA, HMBOX1, OGA, H2AC6, IFRD1, FMO2, ALOX5AP, WARS1, TAC1, HSPA5, DEFB1, ASPA, OPTN, HSPA6, BCAS1, ATP1A2, SEMA3B, G0S2, SLC35G2, DNAJB2,
SAMD4A, MEN1, EPB41L3, FOSB, ADAMTS5, PHLDA1, DAAM1, MGLL, PEG3, MUC16, TFF1, HBEGF, STK10, RBM34, VLDLR, SRPX2, IL1B, ZKSCAN1, MPDZ, ITIH5, DHRS9, CCND3, STMN2, C3, BMP7,
PIEZO2, SYNM, COG7, ZBED2, CYP26B1, PELI1, LIF, SMC1A, KLK8, TRIM29, LARP6, ZDHHC11, ADAMTS1, EGR2, SLC12A2, TRIM16, NEAT1, DUSP4, FABP5, PMAIP1, OAS3, CEBPB, SLC48A1, SCGB2A2, RNF167,
IVNS1ABP, MTUS1, BHLHE41, NSG1, MAP1A, AKR1B10, CXCL3, HNRNPA1, VSNL1, HSPA2, PRKCQ, TENT5A, ATP10B, DCHS1, COL9A3, ELOVL1, S100B, RBMS1, MAP4K4, IFIT1, TFPI2, DDIT3, SORBS1, CFB, ECM1,
SRPX, PRSS23, KLF6, ABHD4, PTPRN2, LRP4, ALDH3A1, JAK1, PHLDA3, MAP1LC3B, PCBD1, SGPL1, PTGS2, MSLN, PRRG1, NRIP3, NRXN3, UCHL1, TIMP4, IRS1, TTC17, KYNU, EHD3, THBD
